Organism: Mus musculus
Source: Enrichr library RNAseq Automatic GEO Signatures Mouse
Set type: genes differentially expressed between conditions of a GEO RNA-seq study

Up-regulated or higher (250):
1500009L16Rik, 1810030O07Rik, 2610005L07Rik, 4930521O11Rik, AC132444.6, Actb, Ada, Adarb2, Ahctf1, Alas1, Alms1, Apoo, Aprt, Arhgap5, Armc2, Arpc1b, Ascc3, Ascl2, Asns, Atp5mf, Atp5mj, Atp5mk, Atp6-ps, Baiap2l1, Bcat1,
Brca2, Ca2, Capg, Capza1, Ccdc107, Cd59b, Cda, Ceacam9, Chdh, Chsy1, Cmah, Coro2a, Cox7c, Coxfa4l3, Csde1, Cyp17a1, Dbi, Diaph3, Dmxl1, Dpysl2, Dynlt1b, Ednrb, Eif4ebp1, Elob, Entpd1,
Ermap, Fam236f, Fdps, Fthl17a, Ftl1, Ftl1-ps1, Gbe1, Gm10039, Gm10073, Gm10163, Gm10177, Gm10243, GM11518, Gm13623, Gm14391, Gm16477, Gm18422, GM21738, Gm21769, Gm28437, Gm29216, Gm3029, Gm4366, Gm4462, Gm45038,
Gm6222, Gm6485, Gm8730, Gm9794, Gmppb, Golt1b, Gsdme, Gtf2b, H1f1, H1f2, H1f3, H1f4, H1f5, H2ac10, H2ac13, H2ac15, H2ac19, H2ac20, H2ac22, H2ac25, H2ax, H2bc12, H2bc15, H2bc22, H2bc3,
H2bc4, H2bc6, H2bc8, H2bc9, H3c1, H3c15, H3c2, H3c7, H3c8, H4c12, H4c14, H4c16, H4c17, H4c2, H4c3, H4c4, H4c6, H4c8, H4c9, Hsd17b7, Ifi44l, Insig1, Rif1, Itih5, Kdm6a,
Klhl11, Klhl13, Knl1, Kpna2rt, Krt18, Krt78, Lars2, Lcor, Lgals1, Mdn1, Mif, Mmp1a, Mrpl23, mt-Co1, mt-Nd3, Mtrnr2l7, Nans, Ncmap, Neurl1b, Nhp2, Nlrp12, Nmt2, Nostrin, Nphs1, Nup155,
Pals2, Pds5a, Pgk1, Phip, Phlda2, Pign, Pik3c2a, Plac8, Polr2i, Pon2, Ppihl, Prkdc, Prl3d1, Prl6a1, Psat1, Ranbp2, Rbm15, Rbm3, Rc3h2, Rgs5, Rhox6, Rlim, Rpl10a, Rpl13, Rpl14,
Rpl15, Rpl17-ps8, Rpl18a, Rpl27a, Rpl30, Rpl34, Rpl35a-ps2, Rpl35a-ps3, Rpl35a-ps4, Rpl35a-ps6, Rpl35rt, Rpl36-ps12, Rpl36a-ps3, Rpl36a, Rpl37, Rpl37a, Rpl37rt, Rpl38, Rpl41, Rpl5, Rpl7a, Rpl8, Rps12-ps3, Rps12-ps4, Rps15,
Rps17, Rps18, Rps18-ps3, Rps2, Rps23, Rps24, Rps25-ps1, Rps26, Rps27l, Rps28, Rps29, Rps6, Rpsa, Rpsa-ps2, S100a6, Sct, Sdf2l1, Sec13, Sec61b, Serpinb6b, Serpinb9c, Serpinb9e, Serpinb9f, Serpinb9g, Sfmbt2,
Slc4a7, Smpdl3b, Sp3, Srp9, Stag1, Star, Tcf20, Thada, Timm23, Tmeff1, Tmem258, Tmsb10, Tpm3-rs7, Tubb5, Tyms, Ube3a, Uba52, Upp1, Uqcr11, Usp15, Usp9x, Utp14b, Washc4, Wnk3, Zfp473

Down-regulated or lower (250):
Abcb1b, AC152063.15, Ace, Ace2, Acer2, Acin1, Acsf2, Actn4, Adrb1, Adss1, Anapc2, Ank, Ank3, Anp32b, Aplp2, Apoo-ps, App, Arap3, Arf3, Arhgap26, Arhgap44, Arhgef1, Arid3b, Atp6v0c, Bahd1,
BC067074, Bgn, Bicra, Bkgd, Cacna1b, Camsap3, Camta2, Card10, Casc3, Caskin1, Cav1, Cavin1, Cbx6, Ccpg1, Cd63, Cdc42bpg, Cdc73, Cdk9, Cdkn1a, Cnot3, Col4a4, Cpeb2, Cryab, Ctdnep1, Ctsq,
Cyp2s1, Cyyr1, Dab1, Dab2, Dctn1, Ddit4, Depp1, Dgkk, Dlg5, Dlk1, Dock6, Dtx3, Dvl3, Dynll2, Ehd2, Ehd4, Ei24, Eif1, Eif4ebp2, Eif5b, Eml2, Enpp2, Erdr1x, Esx1, Etfa,
Fam124a, Fam53c, Fam78a, Fam98a, Fam98b, Fhod1, Fkbp1a, Fmnl3, Fnbp1, Fnbp1l, Fus, Fxyd6, Gcgr, Gdi1, Gm11407, Gm11408, Gm11410, Gm12191, Gm13339, Gm13340, Gm13341, Gm27179, Gm43743, Gnb1, Gtf2i,
Hdac5, Hdac7, Hif1an, Hmgn5, Hnrnpa3, Hnrnpd, Hnrnph3, Hnrnpul2, Igf2, Inf2, Inpp5a, Ip6k2, Iqsec2, Irf2bpl, Itm2a, Itpkb, Kifc3, Klhl26, Las1l, Leng8, Llgl2, Lrp5, Lrp8, Lrrc42, Lsm14a,
Magel2, Mapre2, Mbd3, Mbd6, Mef2d, Mest, Mmp14, Mnmip1, Mylk, Nacc1, Ndrg1, Niban2, Nid2, Nisch, Nr4a1, Sf1, Pabpn1, Pakap, Palm3, Paqr7, Pard6b, Parvb, Pcbp1, Pcbp2, Pcca,
Pdgfb, Pdia5, Pdzd2, Pfkfb3, Pgap6, Pgk1-rs7, Phactr4, Phf13, Phyhipl, Pitpnb, Plagl1, Plp2rt, Pls1, Plvap, Pnpla3, Polr2a, Ppig, Ppip5k1, Ppp1r13l, Prr5l, Ptgr3, Ptms, Rab11b, Rab11fip3, Rab18,
Rab7, Ralgps1, Ranbp10, Ripor1, Rnf44, Rnpepl1, Robo4, Rpl10a-ps1, Rpl34-ps1, Rps16-ps2, Rps4x-ps, Rraga, S100a11, S1pr1, Safb, Safb2, Scaf1, Sgk2, Sik3, Slc13a4, Slc1a5, Slc22a3, Slc2a3, Slc40a1, Slc45a3,
Slc7a5, Snrpd3, Sorbs3, Sparcl1, Spint2, Stambp, Stard5, Stk40, Stx4a, Susd6, Syna, Synb, Taf15, Tbc1d14, Tcf7l1, Tcn2, Tead3, Tfrc, Tie1, Tmcc3, Tmem106a, Tmem150a, Tmem184b, Tmem86a, Tnk2,
Tox2, Tpcn1, Tpt1-ps3, Trim62, Tsga10, Tspan7, Ttyh3, Tubb4a, Uba52rt, Ubap2, Ubb-ps, Ube2h, Ubqln2, Ubtd1, Vamp2, Whamm, Wnk4, Wwc1, Wwc2, Ywhab, Ywhae, Zfp185, Zfp395, Zfp609, Zim1

Set: Mapping Allelome Tissue-Specific Allelic GSE75957 2
Study: GSE75957
